# PRKACB_knockdown_91_GSE27869

Organism: Homo sapiens
Source: Enrichr library Kinase Perturbations from GEO
Set type: genes differentially expressed after knockdown, knockout, mutation or overexpression of the named gene
Resource: http://www.ncbi.nlm.nih.gov/geo/

Up-regulated or higher (300):
CCHCR1, POLG, ELP5, RIPK3, SRI, AOX1, PDE4DIP, EIF4B, CHST14, COL5A3, ANKRD28, EDC3, COMMD10, OXSM, TCF25, TAGAP, SRC, ZNF638, DNAJC22, DKK3, USP37, SART3, HCN3, SMUG1, PCDHGA4,
EGLN3, CD1C, THUMPD3-AS1, JPT1, DET1, CTNNA3, RIC8A, GNB5, TTI2, RPS24, INPP4B, DLG4, IGFBP7, TTI1, COPS8, MON2, DCAF7, CEP19, MBTPS2, ITM2C, DAAM1, LINC00526, BUD31, PABPC1, UBE2E3,
PALB2, ATF6, PRRC2C, SLC67A1, BAG3, GGA1, FBXW8, HSPBAP1, RFT1, RIOK2, ODR4, TRIB3, STAG3, TOP3A, UBE2K, ANPEP, WWP2, RTF2, LSM10, ZNF211, CD276, AAK1, ENG, KIAA1328, SMS,
CXorf38, ORAI2, SAR1A, GEMIN2, SLC7A8, AP2M1, OR5D18, KCTD10, BPNT1, ANAPC5, KBTBD4, SUPT4H1, BCL6, ZIC5, AHCYL2, USP39, NOL8, ZSCAN5A, NDST1, TIGAR, MRPL21, NFIA, CNOT4, CYP4A11, CTSG,
PSORS1C2, AKTIP, ARL15, ARMH3, POU2F3, ATP5MC3, ASCL3, RTCB, ERCC4, TMED1, JADE2, ANGPTL2, TTYH2, FLRT1, CEP41, SPIN1, VEGFA, RBMXL1, SPATA7, USP19, MUM1, DHX35, MAIP1, MCEE, LRRC59,
S100A6, CFHR5, CCT3, NR4A1, PARVG, TSPOAP1, PPP2R2A, RAP1A, PSMA2, FUNDC2, DUSP14, SGF29, RNASEH2C, RAB30, PIP4K2B, LIMK2, NDUFA2, SLC4A1AP, FRS3, PFDN1, EPB41L3, TEAD1, PYCARD, GATA1, TOPORS,
CDR2L, USF2, AGAP2, SPTSSA, SNX5, RUVBL1, AP1M1, EGR1, RPL41, DOK1, APOBEC3C, G6PD, UQCRC1, ARMC9, MSRB2, KCNK13, EBPL, KRT33B, CSMD1, TMEM260, HEXIM1, MBD4, ZNF213-AS1, PREX1, LHFPL2,
NDUFA10, NFYC, CTSF, NARS2, NEK6, CAPN10-DT, DCAF17, CUTC, DCAF8, CKM, CKS2, SLC5A5, ELP4, SOX8, PALS1, NDUFS8, LBX1, FLT3, EFCAB14, ZBTB48, RPP21, RPS15A, ELK4, PRSS27, XYLT1,
PTPN1, H2BC7, AGTPBP1, SLC29A2, WT1, PFKFB4, IQSEC1, MKRN1, SSR3, ALOX12B, CDC50A, SSR4, FSCB, SLFN11, SELENOW, PHTF2, UBA1, DEFB4A, OVOL1, KCNJ15, RPS27, ADGRL4, CRX, GBF1, R3HDM4,
PCTP, SNTG1, SIGLEC5, SMG6, NECAB3, LRCH3, ZMAT2, TMEM127, SPCS3, NTHL1, TSSK1A, PEX19, PRKCA, RAMP3, RLIM, ESRP2, NCDN, BTRC, PRR12, UTP15, DDX23, FAHD1, RPL7, RBBP9, CPLX2,
MARCHF6, PDK1, CREB3, TERF2IP, CD63, RFX7, CPSF6, SLC22A2, HEXA, TMEM255A, ZFYVE1, WFDC2, SSX2IP, RMND1, OR7E91P, NDUFV2, TBC1D29P, RFK, METTL17, RPS13, RPS11, TUBGCP4, STAMBP, ACP2, DGLUCY,
VPS4B, CDC42EP4, TNP2, RCOR1, KCNS1, DEPDC5, ISCA2, TSGA13, LRRFIP2, SSBP4, BAALC, DUSP10, PLAC1, SNN, AURKAIP1, HIPK2, KRT7, RFX5, STEEP1, ARAP1, DCUN1D5, TMEM258, NBPF12, NCOA3, FCGBP

Down-regulated or lower (300):
ABCA9, ABCB4, ABHD17C, ACADSB, ACBD5, ACP6, ADAM8, ADCY5, ALAS1, ANKRD13A, ANXA2, ANXA5, AP1AR, APBA1, APBB3, ARHGEF19, ARHGEF26, ARMC10, ARMCX1, ARPC5L, ATAD2, ATF4, ATF5, ATMIN, ATP1B2,
ATP5PD, ATP5PF, BARD1, BCL2L14, BHMT, BIVM, BNIP3, C18ORF21, CAMK2G, CAPS, CAPZA2, CASP9, CAV2, CCDC126, CCDC198, CCL22, CCNYL1, CDH6, CELSR1, CENPBD1P, CENPI, CEPT1, CES1, CFAP43, CHD6,
CHMP2B, CHPF2, CIPC, CLCN5, CLTRN, CNOT6, CNTN1, COA4, COA6, COASY, COL11A2, COL6A1, COP1, COPS7A, COQ8B, CPOX, CPTP, CREB3L1, CROT, CRY1, CSF2RB, CTNNA1, CTSL, CUTA, CXADR,
CYB5R1, DBF4, DCAF10, DFFB, DGCR8, DHFR, DMD, DNAJC27, DNER, DOK3, DSCR4, DST, EAPP, EBI3, EIF2AK1, EIF3J, ELL3, ENO1, EPHA2, ERCC8, ERLIN2, FAM91A1, FANCC, FBXO21, FEM1B,
FGFBP2, FLT4, FXN, FXR1, GAB1, GAL3ST1, GALNT7, GARRE1, GDE1, GNAI1, GPSM2, GTF2F2, GTPBP1, HDLBP, HECA, HECTD4, HINT1, HNRNPH3, HNRNPK, HNRNPR, HSPA8, HTR3A, ICOSLG, IDS, IFI27,
IFITM2, IGF1, IGHMBP2, IKBKG, IL1B, INF2, IP6K2, IQCE, ITIH4, JAGN1, KATNAL1, KCNK7, KDM4B, KRAS, KRT13, LAMTOR3, LIMD1, LINC01278, LOC647070, MAN2B2, MAP3K7, MC1R, MDN1, MED7, MEIS1,
MMP20, MORC2, MOSPD3, MRGBP, MRPS10, MRPS23, MTAP, MTFR1, MTRES1, MUS81, MYC, MYLK, MYNN, MYOM3, NBPF3, NCOR1, NDUFB11, NDUFB2, NENF, NIPAL2, NKAPD1, NLRP4, NRF1, NTAN1, NUMBL,
OLFML2A, OPA3, OPTN, OSMR, OSTF1, OTUD6B-AS1, PARP16, PCLO, PCNP, PDE9A, PDPR, PECR, PELO, PER3, PEX14, PFN2, PGCKA1, PHAX, PIANP, PLEKHA7, PLEKHO2, PLRG1, PLSCR3, PLXDC2, PNLIPRP2,
POU2F1, PPA1, PPM1G, PPTC7, PRDM13, PRORP, PRR15L, PRTN3, PSMA1, PSMD1, PTEN, PTGR3, PTK2B, PYURF, QDPR, QTMAN, RAB14, RASSF8, RCAN3, RFC1, RGS14, RMI1, RNF38, RNGTT, RNPS1,
RPAP2, RPL18A, RPL32, RPS16, RPS9, SAXO6, SCAND2P, SCRN1, SCUBE2, SDHAF2, SEC16B, SEC23B, SFT2D1, SGK1, SHISAL1, SLC24A3, SLC9A8, SMC1A, SMC5, SOCS3, SOCS7, SOD1, SP1, SPECC1L, SRRT,
SSX3, STUB1, SULT1C2, SUMO1, SUMO3, SYT1, SYT3, TADA2A, TAF1, TBKBP1, TBPL1, TBX19, TCF7L2, TDP1, TEAD2, TFAM, THOC3, TIMP3, TMEM117, TMEM121, TMEM160, TMEM41B, TNNT3, TNRC6A, TONSL,
TPRKB, TRIM44, TSNAX, TUFM, TXNDC16, TXNL4B, TYRO3, TYROBP, UQCRQ, UTP25, VEGFD, VPS29, WDR4, XRCC6, YWHAH-AS1, ZBTB16, ZBTB20, ZC3H7B, ZNF214, ZNF502, ZNF558, ZNF586, ZNF83, ZNF853, ZYG11B

Study: GSE27869
